CRCGN009_HEPG2_24H:J19
Homo sapiens, Harmonizome dataset Carcinogenome Chemical Perturbation Carcinogenicity Signatures

disodium 2-({4-[ethyl(3-sulfonatobenzyl)amino]phenyl}{4-[ethyl(3-sulfonatobenzyl)iminio]-2,5-cyclohexadien-1-ylidene}methyl)benzenesulfonate 20.68 um perturbation at 24 h in HEPG2 (Carcinogenome)

Set type: small molecule perturbation
Association: gene-small molecule perturbation associations by differential expression of gene following small molecule perturbation
Measurement: gene expression by L1000 assay

Increased expression (22):
INPP4B, ADGRE5, GRWD1, CYCS, P4HTM, NOTCH1, PEX11A, CCL2, KCNK1, ZBTB35, FZD7, TIMM22, MEST, MBOAT7, IQGAP2, ADH5, LOC122526780, MAP7, RPA3, ABCC5, TBC1D10C, DDX42

Decreased expression (23):
- ZNF586 (zinc finger protein 586)
- ST6GALNAC2 (ST6 N-acetylgalactosaminide alpha-2,6-sialyltransferase 2)
- SLC7A5 (solute carrier family 7 member 5)
- MAP4K4 (mitogen-activated protein kinase kinase kinase kinase 4)
- HYOU1 (hypoxia up-regulated 1)
- CASP3 (caspase 3)
- FABP5 (fatty acid binding protein 5)
- LRPAP1 (LDL receptor related protein associated protein 1)
- PPP2R5E (protein phosphatase 2 regulatory subunit B'epsilon)
- UBE3C (ubiquitin protein ligase E3C)
- XPO7 (exportin 7)
- RGS2 (regulator of G protein signaling 2)
- EDEM1 (ER degradation enhancing alpha-mannosidase like protein 1)
- TBX2 (T-box transcription factor 2)
- MAD2L1BP (MAD2L1 binding protein)
- PSME3IP1 (proteasome activator subunit 3 interacting protein 1)
- PTK7 (protein tyrosine kinase 7 (inactive))
- TLE6 (TLE family member 6, subcortical maternal complex member)
- DLX6 (distal-less homeobox 6)
- EMD (emerin)
- SEMA6C (semaphorin 6C)
- DCK (deoxycytidine kinase)
- ARSA (arylsulfatase A)
